Organism: Homo sapiens
Source: Harmonizome dataset LINCS L1000 CMAP Signatures of Differentially Expressed Genes for Small Molecules
Set type: small molecule perturbation
Association: gene-small molecule associations by differential expression of gene following small molecule perturbation
Measurement: gene expression by L1000 assay

Increased expression (140):
PDGFA, LMO3, RIPOR2, RPS27L, FOXO1, WIPF2, KLF10, FDXR, RAP1GAP, CST1, N4BP2L2, HES1, S100A8, TENT5A, EPAS1, FXR1, GATA3, PRPF40A, SLC31A2, AMOTL2, ZMAT3, RIOK3, H1-2, PSPC1, PLK2,
COL1A1, PNISR, KRT17, BTG1, TMEM87A, SCGB2A2, MYO6, BPTF, EPS8, DUSP4, KLF4, SFRP1, SOX9, FAS, DKK1, COL15A1, ACTMAP, SCUBE2, RSL1D1, S100A9, ZNF91, SMAD3, TSC22D2, ABHD4, DDB2,
TXNIP, MAFB, SESN1, TBX3, TMEM158, TUT7, SOD2, CXCL13, DSP, RFTN1, NEFL, MT1X, TRIM22, CD24, CRABP1, SYNJ2, PHLDA3, TMT1A, AREG, ARHGAP29, KRT15, SRRM2, FOXO3, MVP, PAN2,
CYP1A1, VAMP1, LETMD1, APPBP2, EFNA1, PBX3, FGF13, IRS2, ZBTB16, CFD, WNT5A, ADM, CPA3, VCAN, SEMA3C, APOD, TSC22D3, GLUL, PPBP, PIEZO1, CAV1, MMP3, FXYD3, GADD45A, RBBP6,
BCL6, CRISPLD2, KTN1, GBP2, MAP4K4, KYNU, GSE1, IRS1, NRN1, ERBB4, SAMD4A, WASHC4, MT2A, MMP7, SCNN1A, SEC62, CREBBP, NRIP1, DST, IER5, POSTN, HMOX1, SLC6A14, SLC38A1, SOX4,
FOSL1, DPP8, SWAP70, SAT1, 1060P11.3, S100P, COMP, AMIGO2, SULF1, ITGA3, TIMP3, GOLGA8A, CD55, CYP1B1, H2BC21

Decreased expression (136):
- ACLY (ATP citrate lyase)
- ACOT7 (acyl-CoA thioesterase 7)
- ADAMTS1 (ADAM metallopeptidase with thrombospondin type 1 motif 1)
- ADGRA3 (adhesion G protein-coupled receptor A3)
- ADI1 (acireductone dioxygenase 1)
- AKAP12 (A-kinase anchoring protein 12)
- ALDH1A1 (aldehyde dehydrogenase 1 family member A1)
- AMD1 (adenosylmethionine decarboxylase 1)
- ANPEP (alanyl aminopeptidase, membrane)
- APOO (apolipoprotein O)
- ASNS (asparagine synthetase (glutamine-hydrolyzing))
- ATP1B3 (ATPase Na+/K+ transporting subunit beta 3)
- ATP5F1C (ATP synthase F1 subunit gamma)
- B3GNT1
- BCAT1 (branched chain amino acid transaminase 1)
- BDH1 (3-hydroxybutyrate dehydrogenase 1)
- CBR1 (carbonyl reductase 1)
- CDC25A (cell division cycle 25A)
- CDC42 (cell division cycle 42)
- CDK2AP1 (cyclin dependent kinase 2 associated protein 1)
- CETN2 (centrin 2)
- CP (ceruloplasmin)
- CPM (carboxypeptidase M)
- CPOX (coproporphyrinogen oxidase)
- CYCS (cytochrome c, somatic)
- CYP51A1 (cytochrome P450 family 51 subfamily A member 1)
- DCTPP1 (dCTP pyrophosphatase 1)
- DEFB1 (defensin beta 1)
- DHCR7 (7-dehydrocholesterol reductase)
- DPYSL2 (dihydropyrimidinase like 2)
- DSCC1 (DNA replication and sister chromatid cohesion 1)
- DTL (denticleless E3 ubiquitin protein ligase adapter)
- EBP (EBP cholestenol delta-isomerase)
- ECHS1 (enoyl-CoA hydratase, short chain 1)
- ECI2 (enoyl-CoA delta isomerase 2)
- EIF1AX (eukaryotic translation initiation factor 1A X-linked)
- EIF2S3 (eukaryotic translation initiation factor 2 subunit gamma)
- EIF4EBP1 (eukaryotic translation initiation factor 4E binding protein 1)
- EIF5A (eukaryotic translation initiation factor 5A)
- ELOVL6 (ELOVL fatty acid elongase 6)
- ENG (endoglin)
- EVL (Enah/Vasp-like)
- FABP5 (fatty acid binding protein 5)
- FADS1 (fatty acid desaturase 1)
- FAH (fumarylacetoacetate hydrolase)
- FAR2 (fatty acyl-CoA reductase 2)
- FDFT1 (farnesyl-diphosphate farnesyltransferase 1)
- FEN1 (flap structure-specific endonuclease 1)
- GALNT1 (polypeptide N-acetylgalactosaminyltransferase 1)
- GINS2 (GINS complex subunit 2)
- GLO1 (glyoxalase I)
- GNB5 (G protein subunit beta 5)
- GPX3 (glutathione peroxidase 3)
- GSTO1 (glutathione S-transferase omega 1)
- HADH (hydroxyacyl-CoA dehydrogenase)
- HOMER2 (homer scaffold protein 2)
- HSPA14 (heat shock protein family A (Hsp70) member 14)
- HSPA1A (heat shock protein family A (Hsp70) member 1A)
- HSPD1 (heat shock protein family D (Hsp60) member 1)
- IDH3A (isocitrate dehydrogenase (NAD(+)) 3 catalytic subunit alpha)
- IDI1 (isopentenyl-diphosphate delta isomerase 1)
- IMPA2 (inositol monophosphatase 2)
- INSIG1 (insulin induced gene 1)
- KCNH2 (potassium voltage-gated channel subfamily H member 2)
- KDELR3 (KDEL endoplasmic reticulum protein retention receptor 3)
- LAGE3 (L antigen family member 3)
- LAPTM4B (lysosomal protein transmembrane 4 beta)
- LEPROTL1 (leptin receptor overlapping transcript like 1)
- LYPLA1 (lysophospholipase 1)
- MAD2L1 (mitotic arrest deficient 2 like 1)
- MCAM (melanoma cell adhesion molecule)
- MCM10 (minichromosome maintenance 10 replication initiation factor)
- MCM2 (minichromosome maintenance complex component 2)
- MCM3 (minichromosome maintenance complex component 3)
- MCM5 (minichromosome maintenance complex component 5)
- MCM6 (minichromosome maintenance complex component 6)
- MCM7 (minichromosome maintenance complex component 7)
- MDK (midkine)
- MELK (maternal embryonic leucine zipper kinase)
- MPC2 (mitochondrial pyruvate carrier 2)
- MSMO1 (methylsterol monooxygenase 1)
- MYBL2 (MYB proto-oncogene like 2)
- NME4 (NME/NM23 nucleoside diphosphate kinase 4)
- NPR3 (natriuretic peptide receptor 3)
- OAT (ornithine aminotransferase)
- PAK1IP1 (PAK1 interacting protein 1)
- PARP1 (poly(ADP-ribose) polymerase 1)
- PBK (PDZ binding kinase)
- PCLAF (PCNA clamp associated factor)
- PCOLCE2 (procollagen C-endopeptidase enhancer 2)
- PDSS1 (decaprenyl diphosphate synthase subunit 1)
- PGK1 (phosphoglycerate kinase 1)
- PHGDH (phosphoglycerate dehydrogenase)
- PHYH (phytanoyl-CoA 2-hydroxylase)
- PNP (purine nucleoside phosphorylase)
- POLE2 (DNA polymerase epsilon 2, accessory subunit)
- PPID (peptidylprolyl isomerase D)
- PRDX4 (peroxiredoxin 4)
- PROM1 (prominin 1)
- PSMG1 (proteasome assembly chaperone 1)
- RANBP1 (RAN binding protein 1)
- RFK (riboflavin kinase)
- RRM2 (ribonucleotide reductase regulatory subunit M2)
- SCARB1 (scavenger receptor class B member 1)
- SCD (stearoyl-CoA desaturase)
- SDC2 (syndecan 2)
- SELENOT (selenoprotein T)
- SELENOW (selenoprotein W)
- SEPHS1 (selenophosphate synthetase 1)
- SKIC8 (SKI8 subunit of superkiller complex)
- SLC26A2 (solute carrier family 26 member 2)
- SLC39A8 (solute carrier family 39 member 8)
- SLC4A4 (solute carrier family 4 member 4)
- SNRPB (small nuclear ribonucleoprotein polypeptides B and B1)
- SORD (sorbitol dehydrogenase)
- STMN1 (stathmin 1)
- SUB1 (SUB1 regulator of transcription)
- SUMO3 (small ubiquitin like modifier 3)
- TFDP1 (transcription factor Dp-1)
- TFRC (transferrin receptor)
- TIMELESS (timeless circadian regulator)
- TLCD3A (TLC domain containing 3A)
- TMEM109 (transmembrane protein 109)
- TMEM14A (transmembrane protein 14A)
- TRAPPC3 (trafficking protein particle complex subunit 3)
- TSPAN13 (tetraspanin 13)
- TSPAN3 (tetraspanin 3)
- TSPAN6 (tetraspanin 6)
- TUBA1A (tubulin alpha 1a)
- TUBA1B (tubulin alpha 1b)
- TUBB (tubulin beta class I)
- TUBG1 (tubulin gamma 1)
- TWF2 (twinfilin actin binding protein 2)
- VIM (vimentin)
- VRK1 (VRK serine/threonine kinase 1)
- ZDHHC6 (zDHHC palmitoyltransferase 6)

Gene list: BRD-U33728988_-666_MCF7_24.0_h_10.0_um
